Gene list: CRCGN011_HEPG2_24H:D23
Species: Homo sapiens
Database: Harmonizome dataset Carcinogenome Chemical Perturbation Carcinogenicity Signatures
Description: trans-cinnamaldehyde 2.52 um perturbation at 24 h in HEPG2 (Carcinogenome)
Set type: small molecule perturbation
Association: gene-small molecule perturbation associations by differential expression of gene following small molecule perturbation
Measurement: gene expression by L1000 assay

Increased expression (21):
CIAO3, GFOD1, P4HTM, CCDC85B, MYLK, PPARG, NUDT9, GPER1, DNAJB2, GNAI1, AKT1, MAST2, GARRE1, AMDHD2, FOXJ3, TBP, MELK, MMAB, INTS3, WNT11, SMAD3

Decreased expression (25):
- LDHD (lactate dehydrogenase D)
- HSD17B11 (hydroxysteroid 17-beta dehydrogenase 11)
- IARS2 (isoleucyl-tRNA synthetase 2, mitochondrial)
- LAP3 (leucine aminopeptidase 3)
- PCNA (proliferating cell nuclear antigen)
- ANKRD10 (ankyrin repeat domain 10)
- CNDP2 (carnosine dipeptidase 2)
- GOLT1B (golgi transport 1B)
- CDC25B (cell division cycle 25B)
- TWF2 (twinfilin actin binding protein 2)
- MRPS2 (mitochondrial ribosomal protein S2)
- EIF5 (eukaryotic translation initiation factor 5)
- PKIG (cAMP-dependent protein kinase inhibitor gamma)
- TLCD3A (TLC domain containing 3A)
- G3BP1 (G3BP stress granule assembly factor 1)
- YME1L1 (YME1 like 1 ATPase)
- HEATR1 (HEAT repeat containing 1)
- NRIP1 (nuclear receptor interacting protein 1)
- SUPV3L1 (Suv3 like RNA helicase)
- WDR7 (WD repeat domain 7)
- CTNNB1 (catenin beta 1)
- LAMP5 (lysosome associated membrane protein 5)
- AURKA (aurora kinase A)
- CCNB2 (cyclin B2)
- NSF (N-ethylmaleimide sensitive factor, vesicle fusing ATPase)
